FOXO1 KO MOUSE GSE18308 CREEDSID GENE 1168
Mus musculus, Enrichr library TF Perturbations Followed by Expression

Study: GSE18308
Set type: genes differentially expressed after knockdown, knockout, mutation or overexpression of the named gene
Resource: http://www.ncbi.nlm.nih.gov/geo/

Up-regulated or higher (224):
Abhd4, Adgrg1, Aldh1l1, Aldoc, Apoe, Appl2, Astn1, Atp1a2, Atp1b2, Atp5f1e, Atp5mf, Atp5mk, Atp6v0e, Atp6v1f, Bcan, Bcas1, Bhlhe40, Bnip3, Bnip3l, Bsg, Cadm4, Ccni, Cd81, Cdkn1c, Chchd2,
Cops9, Cox4i1, Cox5a, Cox6a1, Cox6b1, Cox6b2, Cox6c, Cox7a2, Cox7a2l, Cox8a, Cst3, Dazap2, Dbi, Ddah1, Ddit4, Dhcr7, Dll3, Dstn, Dynlt3, Eci2, Eid1, Elovl5, Fabp5, Fabp7, Fads1,
Fam162a, Fau, Fermt2, Fgfbp3, Gabarap, Gabarapl1, Gas5, Glud1, Glul, Gm2a, Gnai2, Gng3, Gng5, Gpm6a, Gpr17, Gsta4, Gstm1, Gstm5, H19, H1f2, H2bc13, H2bc4, Hadh, Hes5, Higd2a,
Hmgcs1, Hnrnpc, Hsbp1, Id1, Id2, Idh1, Igfbp5, Insig1, Itgb8, Itm2b, Kcnmb4, Klhl9, Laptm4a, Ldha, Ldhb, Lmo1, Lss, Lxn, Fez1, Map1lc3a, Marcks, Mettl9, Mfge8, Mid1ip1, Midn,
Mmd2, Pfn2, Msmo1, MT2A, Mt3, Psap, Ncan, Ndrg2, Ndufa1, Ndufa13, Ndufa3, Ndufa6, Ndufa7, Ndufb11, Ndufb3, Ndufb5, Ndufb9, Ndufc1, Ndufs2, Ndufv3, Nnat, Npc2, Cnp, Id3, Papss1,
Pdcd4, Pfkl, Pgam1, Pgk1, Phpt1, Pigq, Pik3ip1, Pla2g7, Plp1, Plpp3, Pmm1, Pnp, Polr2k, Pou3f3, Ppp1r3c, Mbp, Ptgds, Ptprz1, Pygb, Rab33a, Rabac1, Ramp1, Rgma, Rnd2, Ro60,
Rpl10, Rpl10a, Rpl12, Rpl13, Rpl13a, Rpl17, Rpl18a, Rpl22, Rpl23, Rpl23a, Rpl24, Rpl26, Rpl27a, Rpl28, Rpl32, Rpl34, Rpl35, Rpl35a, Rpl36a, Rpl37a, Rpl38, Rpl7, Rpl9, Rplp1, Rps10,
Rps14, Rps15, Rps19, Rps20, Rps21, Rps23, Rps24, Rps26, Rps27a, Rps28, Rps29, Rps7, Rps9, Rras, S100a1, S100a13, S100a16, Scrg1, Selenok, Selenop, Selenow, Sirt2, Slc1a3, Slc25a18, Slc39a1,
Slc6a11, Smdt1, Snhg8, Snrnp27, Sox10, Sox2, Sox4, Syt11, Tecr, Thra, Thy1, Tmcc3, Tmem256, Tmsb10, Tpt1, Trappc6b, Tril, Tspan3, Tspan7, Ttyh3, Uqcrb, Uqcrh, Vegfa, Zfp36l1

Down-regulated or lower (314):
Itga6, Mad2l1, Trim28, Tnc, Ptma, Srsf1, Eif4h, Nono, Morf4l2, Rrm1, H2az1, Gpx1, Cnn3, Rnf187, Rpl8, Clk3, Nucleolin, Tmsb4x, Myc, Polr2b, Tma7, Mcm7, Cfap20, Arhgap11a, Hnrnpab,
Mrps6, Fkbp3, Odc1, Dusp6, Olig2, Pgls, Pimreg, Usp1, Ranbp1, Ptn, Arl6ip1, H3f3b, Psmb7, Fus, Ddx3x, Spry1, Ppa1, Flnb, Stip1, Tfdp1, Rps2, Kpna2, Nsfl1c, Olfm2, Bud31,
Cct7, Eef1g, Hmgb1, Vim, Rpl36al, Psmd14, Timm13, Ipo5, Ppia, Pcna, Uba52, Phgdh, Ube2c, Slc25a3, Mrpl12, Laptm4b, Ddx1, Igfbp2, Psmb2, Mmp15, Ptbp1, Ssrp1, Clptm1l, Rbm3, Banf1,
Gtse1, Rpl7a, Cct3, Shisa4, Cdkn1a, Golm1, Rfx4, Psmd12, Hnrnpf, Snx17, Cks2, Mest, Ybx3, Ccnd1, Manf, Fth1, Jpt1, Kars1, Septin9, Ppp1r14b, Hnrnpk, Metrn, Vcp, Eif3g, Timm17a,
Tpm4, Stmn1, Ckap2, Fat1, Ube2v1, Ppp1ca, Pomp, Nutf2, Oaz1, Ahcy, Ubc, Psmd6, Eif3d, Tipin, Ckb, Nes, Rab31, Pmp22, Set, Tle5, Cfl1, Atp6v0c, Ppp4c, Capns1, Metap2,
Calm2, Actg1, Ppib, Crip2, Naa38, Fkbp1a, Cyc1, Nckap1, Slc25a5, Tpm3, Ier3, Nhp2, Basp1, Tomm20, Eif4g2, Ywhah, Psma4, Mrfap1, Ran, Hip1, Serbp1, Hnrnpa3, Pebp1, Nme1, Cnbp,
Srm, Gars1, Atp5mc1, Ruvbl2, Timm23, Gnb2, Rpl4, Rpl19, Get3, Mybbp1a, Cdk2ap1, Pbk, Cct5, Nedd4, Tmem259, Ccnd2, Snrpb, Ccna2, Maged1, Serpine2, Ndufv2, Mki67, Hnrnpu, Rcc2, Rbmxl1,
Birc5, Crtap, Tk1, Ephx1, Fstl1, Ptges3, Sqle, Eif3a, Calm1, Hspa5, Lhfpl6, Prpf8, Ube2s, Pcbp1, H2ax, Igfbp3, Cdc20, Psmc5, Igfbp4, Lsm4, Chst7, Olig1, Lgals1, Pold2, Eif4a1,
Impdh2, Ccng1, Mdh2, Eef1a1, Cdca8, Tuba1b, Mdh1, Fbl, C1qbp, Hsp90aa1, Srsf9, Atp5pb, Bcap31, Anapc5, Smc4, Cct6a, Tcp1, Rbbp7, Ppp1cc, Cse1l, Glrx5, Txnrd1, Galnt2, Anxa3, Anp32b,
Slc5a3, Aspm, Gar1, Prmt5, Ap2m1, Cdk1, Ddias, Cct2, Ppm1g, Sumo2, Gcsh, Fscn1, Arhgdia, Eif5a, Antkmt, Prmt1, Ndufb8, Gdi2, Hsp90ab1, Calr, Erh, Npm1, Morf4l1, Ei24, Actb,
Nudc, Dnajc9, Gstp1, Uhrf1, Ccnb1, Nme2, Snrpd2, Hnrnpa2b1, Tomm40, Tubb2a, Mcm5, Rack1, Gap43, Rnps1, Rpsa, Eif3b, Psmb6, Cbfb, Egr1, Tead2, Myo18a, Ddah2, Rhoq, Bex2, Ero1a,
Lrrc59, Polr2m, Mrto4, Hspd1, Hmgn1, Plk2, Rrm2, Dusp4, Rpl27, Dhx15, Sptan1, Ybx1, Hmgb2, Fen1, Atp5f1b, Ilk, Rplp0, Dennd2a, Prdx1, NR1I4, Rbm45, Pfn1, Dek, Plk1, Vdac2,
Tuba1a, Vdac3, Prr18, Cycs, Cdk4, Rps27l, Camk2b, Psmb5, Cacybp, G3bp1, Ap1m1, Xist, Rpa1, Cks1b
